Gene list: Stvi-120 Induction Epidermal Followed GSE117562 1
Species: Homo sapiens
Database: Enrichr library RNAseq Automatic GEO Signatures Human
Study: GSE117562
Set type: genes differentially expressed between conditions of a GEO RNA-seq study

Up-regulated or higher (250):
IER3, FN1, THBS2, FLNB, LDHB, GAS6, SERPINE2, KIRREL1, LAMA3, HMGB2, AREG, WNT7A, STMN1, H4C14, H1-5, INPP4B, DCBLD2, ENO1, VIM, PHLDB2, ANXA2, MCM6, FAM107B, SMURF2, ADCY3,
H3C2, FEZ1, UPP1, MET, ANLN, MSN, LIX1L, WDHD1, ARPC1B, TINAGL1, KRT18, MKI67, CENPF, NSD2, BIRC5, TUBA1B, SLC20A1, FHL1, CCDC88A, MT2A, KIF23, H2BC8, RAB3B, RP1-34B20.21, H2BC4,
TSPAN1, FOSL1, H3C12, SERPINE1, E2F7, SH2D5, SH3TC2, RAC2, AMIGO2, KIAA0040, MST1R, LAMB3, SLC43A3, ADAM8, PLAU, CARD11, THBS1, SERPINB1, NCAPG2, PTHLH, CDC20, JAG1, SHCBP1, SACK1D, ARHGAP11A,
HEPHL1, AXL, DIAPH3, CKAP2L, COTL1, RPL22L1, MCM7, PHF19, H2AC8, FST, TCOF1, PKP2, H2BC18, FJX1, EGR1, CEP55, FANCI, VEGFC, RAD18, H4C6, ADAMTS6, UBE2C, PRC1, LIPG, DUSP6,
ZBED2, H2AC16, CDCA2, ETV4, UHRF1, IL1A, INHBA, PLK4, H3C11, TACC3, ZFP36L2, CTNNAL1, DUSP5, LAMB1, ARSJ, CENPE, H3C14, TYMS, TRIP13, IPO5, H2AC13, AURKA, MCM2, CDC25B, H2BC17,
PXN, NME1, PAICS, ABCC3, AKAP12, SPAG5, POU2F2, DUSP4, H2BC9, GSTO1, XDH, SMTN, H2AC14, MICAL2, PRR11, PHC2, IL1B, KIF4A, NCAPG, COL8A1, CCNB2, MCM5, DLGAP5, H2BC11, CKS1B,
LAMC2, NAV3, H3C6, TGFBR2, ALDH1B1, H3C7, ETS1, NT5E, TPX2, DSCAM, PFAS, CCNB1, HMGA2, BUB1, LMNB1, H2AC12, AURKB, LIMA1, H3C3, PROCR, ACTN1, HJURP, MELK, OAS2, PLEK2,
TPM2, H2AC7, MYC, RRM2, ARHGAP18, MYBL2, CCNA2, H2AC17, KRT8, TBC1D1, ERRFI1, GART, BUB1B, SOX9, CDCA7, ITGB4, KNL1, LRP8, SPRY4, CYP27B1, RBMX, CLSPN, ARL4C, HMGA1, BCAR3,
MCM4, ITGA2, TK1, CAPN2, PALM2AKAP2, ATIC, IQGAP3, CTPS1, CIT, H1-3, F3, MT1E, LGALS1, CDH4, ELK3, FXYD5, ZWILCH, OAS3, LMNB2, PTGS2, LYAR, H3C10, MTHFD1, ITGA3, PLK1,
TOP2A, DTL, SHROOM3, LTBP2, NRG1, NPM3, H3C15, H3C8, EFHD2, FOXD1, RFTN1, FANCD2, ZWINT, BNC1, ANTXR2, SH2B3, ITGA5, POLQ, BRCA1, ETV5, IL4R, H2AC11, KIF14, THSD4, MCM3

Down-regulated or lower (250):
A2ML1, ABCA12, ABCB6, ABHD4, ABLIM1, ACKR3, ACSL1, ADGRF4, ADGRL2, ADM, ALDH2, ALDH3A2, ALDH3B2, ALOX12B, ANKRD22, ANO8, AOPEP, ARF4, ARHGEF37, ARSI, ASPRV1, ASS1, ATOSA, ATP10B, AZGP1,
B4GALNT3, BBOX1, BNIPL, C22orf23, CALCOCO1, CALML5, CAMK1D, CASP14, CASZ1, CDHR1, CDKN2B, CDSN, CEBPA, CELSR2, CERK, CLIP1, CMKLR2, CNFN, COBLL1, COL1A1, COL5A1, CRYAB, CSTA, CTSA, CTSH,
CUX1, CWH43, CXCL14, CYP1A1, CYP4F22, CYP4F3, DAPL1, DEGS1, DGAT2, DLX2, DLX3, DMKN, DNAJB2, DSC1, DSG1, DSP, DUOX1, DUOXA1, DUSP14, EEIG1, EIF4EBP2, EML1, EPHA4, EPHB3, EPHB6,
EPPK1, ERBB3, ERMP1, EVPL, FABP5, FABP5P7, FLG, FLG2, FNIP2, FOSL2, FOXN1, FOXO1, FOXO4, FXYD3, GAB2, GABARAPL1, GAREM1, GAS7, GGT6, GJA1, GJB6, GLTP, GM2A, GPNMB, GPR157,
GPX3, GRHL1, GRHL3, HBP1, HOXC13, HR, HRNR, HSPA1A, HSPA1B, HSPA2, HSPB1, HSPB8, ID2, ID3, IDH1, IGFBP3, IMPA2, IRX5, IVL, JUP, KAT2B, KIAA0513, KLF4, KLHL24, KLK10,
KLK11, KLK5, KLK7, KRT1, KRT10, KRT13, KRT16, KRT23, KRT4, KRT6B, KRT6C, KRT80, KRT9, KRTDAP, LGALS7, LGALS7B, LGALSL, LOX, LRATD1, LYNX1, LYPD3, MAF, MAFB, MAP2, MATN2,
MEGF9, MPZL3, MUC15, MYH14, NAPA, NAV2, NCCRP1, NCF2, NDEL1, NECTIN4, NOTCH3, NSG1, NUPR1, OSBPL2, OVOL1, P4HA2, P4HTM, PAPLN, PBX1, PCSK6, PGLYRP3, PIK3C2B, PITPNM3, PKP1, PLA2G4F,
PLD1, PLEKHA7, PLXDC2, PNLIPRP3, POF1B, PPFIBP2, PROS1, PRRG4, PRSS23, RAPGEFL1, RASSF5, RNF152, RNF222, RORA, RPTN, RTN3, RXRA, S100A8, SASH1, SBSN, SCEL, SDR9C7, SEMA5A, SERPINB13, SGPP2,
SIPA1L2, SLC22A23, SLC39A6, SLC7A8, SMAD6, SMAD7, SMIM14, SMPDL3A, SNN, SORT1, SPINK5, SPRR1A, SPRR1B, SPTBN2, STEAP4, SUCO, SUFU, SULT1E1, SULT2B1, SYNM, TACC2, TBC1D9, TCP11L2, TENT5B, TGFBI,
TGM1, TINCR, TM7SF2, TMEM184A, TMEM45A, TMEM45B, TMEM63C, TMEM79, TMPRSS13, TMTC1, TNFSF10, TP53INP2, TPRG1L, TRIM29, TTC22, ULK1, UNC5B, UPK3BL1, VAV3, VSIG10L, WNT10A, YPEL3, ZNF652, ZNF703, ZSCAN31
